# Down-regulated Genes In HD NPCs Vs Control NPCs GSE95343

Organism: Mus musculus
Source: Enrichr library HDSigDB Mouse 2021
Set type: gene signatures collected for Huntington's disease research
Resource: https://www.hdinhd.org/

Genes (878):
A3galt2, Aadac, Abca4, Abcg8, Abi3, Acan, Accsl, Ackr5, Acot12, Acot6, Acrv1, Acsm1, Acsm5, Actbl2, Actl7b, Acy3, Adad2, Adam25, Adam7, Adcy10, Adgb, Adgrb2, Adgre1, Adgrf2, Adgrg4,
Adgrg7, Adipoq, Afm, Agpat4, Agr3, Agrp, Ahsp, Aipl1, Ajap1, Akr1d1, Alas2, Aldh3b1, Aldh3b2, Alox12, Alpi, Amelx, Amhr2, Amtn, Angptl8, Ankrd7, Anks4b, Ankzf1, Anxa10, Anxa13, Anxa8,
Apbb1ip, Apoa2, Apoa4, Apoa5, Apobec1, Apobr, Apoc2l, Apoc3, Apof, Areg, Arglu1, Arhgap40, Arhgef5, Arl13a, Arl14, Art4, Ascl4, Asic5, Asmt, Atoh1, Atxn3, Avpr2, Awat2, Axdnd1, Azin1,
B3gnt6, Bahcc1, Bcl2l10, Bcl2l15, Best2, Bpifa5, Bpifb1, Brd9, Brdt, Bsx, Btbd18, Btn1a1, C1qb, C2cd4a, C2cd4b, C3ar1, C4b, C7, C8a, C8b, Cacna1f, Calhm1, Calm2, Calm3, Camk2g,
Capn13, Casp14, Casp4, Casr, Catip, Catsper1, Catsper3, Cblc, Cblif, Cc2d2b, Ccdc116, Ccdc14, Ccdc166, Ccdc182, Ccdc187, Ccdc194, Ccdc42, Ccdc73, Ccl19, Ccl24, Ccl28, Ccl3, Ccn4, Ccr4, Ccr6,
Cd180, Cd200r3, Cd22, Cd300a, Cd300c, Cd300e, Cd300lg, Cd33, Cd3d, Cd5, Cd69, Cd79b, Cd93, Cd96, Cda, Cdc14b, Cdc20b, Cdcp2, Cdh16, Cdkl4, Cdsn, Cdx4, Ceacam2, Ces5a, Cfap161,
Cfap97d1, Cfap99, Cfhr1, Cga, Cgas, Chmp4c, Cib3, Cib4, Cideb, Cimip2c, Cistr, Clca1, Clcn1, Clcn2, Cldn18, Cldn20, Clec12b, Clec7a, Clps, Clpsl2, Clrn3, Col11a2, Col2a1, Col9a1, Cox4i2,
Cox8c, Cplx4, Cpn1, Crisp1, Crisp2, Crisp4, Crlf2, Cryaa, Crybb3, Crygn, Csf2rb2, Csf3, Csf3r, Csn3, Csnk1a1, Cst6, Ctrb1, Ctrc, Ctse, Cwh43, Cxcl10, Cxcl17, Cxcl9, Cxcr1, Cxcr2,
Cyp11a1, Cyp17a1, Cyp4b1, Cyp8b1, Cysltr2, Cyth4, Dazl, Dcst1, Dctn4, Ddx3x, Ddx3y, Defa31, Defb1, Dennd10, Deup1, Dhps, Dhrs9, Dio1, Dkk4, Dlgap2, Dmbt1, Dmp1, Dmrt1, Dmrtb1, Dmtf1,
Dnaaf6, Dnah9, Dnajb8, Dnajc9, Dnase2b, Dnmt3l, Drd3, Drd5, Dsc1, Dsc2, Dytn, Ebi3, Eddm3b, Efcab3, Ehmt2, Eif1ax, Elane, Endou, Enpp7, Ephx3, Epo, Epyc, Erich6, Erln, Etv3l,
Evi2, Evi5l, Exoc3l2, F11, F2rl3, F9, Fabp1, Fabp12, Fabp2, Fam162b, Fam170a, Fam221b, Fam3b, Fam3d, Fam81b, Fbf1, Fbxo39, Fbxo47, Fcamr, Fcer1a, Fcrl6, Ferd3l, Fetub, Fezf2, Ffar1,
Ffar3, Fgd2, Fgf20, Fgf21, Fgf3, Fndc7, Folr2, Foxb2, Foxl1, Foxn1, Foxr1, Fpr-rs7, Fpr1, Fpr3, Fscb, Fscn3, Fshb, Fzr1, G6pc2, Galr3, Gapdhs, Gast, Gata6, Gbp11, Gbp2b,
Gbp7, Gbx1, Gc, Gcm2, Gdf2, Gdpd4, Gfi1, Gfra4, Ggt6, Ggt7, Ghrhr, Gimap3, Gja4, Gja8, Gjb4, Gjb6, Gjc3, Gk2, Glipr1l3, Glod5, Glp2r, Glyat, Glyatl3, Gm5414, Gmfg,
Golga2, Gp2, Gpihbp1, Gpr151, Gpr183, Gpr21, Gpr25, Gpr55, Gpr82, Gpr84, Gpr87, Gprc5d, Gpx2, Grap, Gripap1, Grp, Gsdma2, Gsta13, Gstm2, Gstm7, Guca2b, Gucy1b2, Gys2, Gzma, Gzmn,
H2ab2, H2ac4, H2ap, H2bw2, H3c13, H3c14, Hal, Hamp2, Hapln1, Havcr1, Hcar2, Hcrt, Hdac6, Hdgfl1, Hgs, Higd2a, Hint3, Hmgcs2, Hmx2, Hnrnpc, Hoatz, Hoxb1, Hoxb6, Hoxc10, Hoxc9,
Hp, Hrg, Hrh4, Hsd3b9, Hsf5, Htr1b, Htr1f, Htr4, Hus1b, Icam2, Icos, Ifit1bl1, Ifitm5, Ifna14, Ifnb1, Ifnk, Igfbp1, Ighg1, Igll1, Ikzf3, Il10, Il17c, Il18rap, Il1rl1, Il1rn,
Il22ra1, Il23r, Il24, Il25, Il31, Il36g, Il5ra, Il9r, Isx, Itln1, Ivl, Izumo1, Jaml, Kash5, Kbtbd12, Kcng4, Kcnj1, Kcnv2, Kdf1, Kdm4d, Kdm5c, Kdm5d, Kdm6a, Kiss1, Klf17,
Klhdc7a, Klhl6, Klk12, Klk13, Klk15, Klk7, Klk8, Klrc1, Klrc2, Klrg2, Klrk1, Kng2, Kpna7, Krt1, Krt12, Krt13, Krt14, Krt2, Krt20, Krt23, Krt33a, Krt36, Krt4, Krt5, Krt77,
Krt78, Krt79, Krt9, Krtap5-24, Krtap7-1, Krtdap, Lactbl1, Lair1, Lax1, Lbp, Lck, Lcn10, Lcn8, Ldhal6b, Lect2, Lekr1, Lenep, Lep, Lgals2, Lhb, Lilra5, Lim2, Lipi, Lipk, Lmntd1,
Lrit2, Lrit3, Lrrc10, Lrrc18, Lrrc25, Lrrc31, Lrrc3c, Lrrc69, Lrrc71, Lrrc74a, Lrrn4, Ltf, Ly6g6d, Ly6k, Ly6l, Lypd2, Lyve1, Lyzl4, M1ap, Mab21l3, Magea6, Magea9, Mageb4, Marchf10, Mas1,
Matn1, Matn3, Matn4, Mbd3l2, Mbl2, Mboat4, Mc5r, Mcidas, Mefv, Mei1, Mep1a, Mep1b, Mesp2, Mettl24, Mfsd6l, Mgst1, Mia2, Mip, Mir155hg, Mkrn2os, Mmp10, Mmp12, Mmp20, Mmp3, Mogat2,
Morc1, Mpo, Mrc1, Mrgprb3, Mroh1, Mroh2a, Ms4a10, Ms4a4a, Ms4a7, Msgn1, Mslnl, Msmb, Mtnr1a, Muc15, Muc19, Mxra7, Mybpc3, Myh4, Myl10, Myo9b, Myoc, Myzap, Mzb1, Naaladl1, Naca,
Nanog, Nat8f6, Ncf1, Ndrg3, Neurog1, Nkg7, Nktr, Nkx2-1, Nkx6-3, Nlrp14, Noto, Npsr1, Npy, Npy4r, Nr0b2, Nr1i2, Ntsr2, Nxf7, Nxnl1, Obp2a, Obp2b, Oc90, Ocstamp, Olr1, Oosp1,
Opn4, Orm1, Osbpl2, Osm, Otc, Otop1, Otop3, Ovch2, Oxgr1, Oxt, Pabpc1, Padi3, Papolb, Pate4, Pax3, Pax4, Pcp2, Pdc, Pdcl2, Pde6a, Pde6g, Pdzk1ip1, Pf4, Pglyrp2, Pgr,
Pigr, Pip4p1, Pitx1, Piwil1, Pklr, Pkn1, Pla2g1b, Pla2g2a, Pla2g2f, Pla2g4d, Pla2g4f, Plac8l1, Plbd1, Plcz1, Plet1, Plppr2, Plut, Pmch, Pnlip, Pnma1, Pnpla1, Poli, Pomc, Pon3, Pou2af1,
Ppbp, Prkx, Prodh2, Proz, Prps1l1, Prr27, Prss37, Prss38, Prss3l, Prss57, Prxl2b, Pter, Pth, Pxt1, Pyy, Rab44, Rag2, Ralgds, Ranbp2, Rarres1, Rax, Rbak, Rbbp8nl, Rbmxl2, Rbp2,
Rbpjl, Rd3l, Reg3b, Reg3g, Reg4, Retreg2, Rfpl4b, Rfx6, Rgs1, Rgs13, Rho, Ripply1, Rlbp1, Rln1, Rnase6, Rnf17, Rnf183, Rnf222, Rnf223, Rnf225, Rpe, Rrh, Rs1, Rspo3, Rtp2,
Rundc1, Rxfp3, S100z, S1pr4, Saa2, Saa4, Sack1b, Sag, Samd7, Saxo1, Sbk3, Scgb1a1, Scgb1c1, Scgb3a2, Scn4b, Sctr, Sdr16c5, Sdr42e1, Sdr9c7, Sebox, Septin12, Septin4, Serpina11, Serpinb12, Serpinb13,
Serpinb2, Serpinb5, Serpinc1, Serpine3, Sfta2, Sftpc, Shisal2a, Sla2, Slc10a1, Slc10a2, Slc13a2, Slc15a5, Slc17a2, Slc17a4, Slc22a13, Slc22a14, Slc22a8, Slc25a31, Slc25a47, Slc26a3, Slc26a5, Slc28a1, Slc28a3, Slc35g3, Slc38a11,
Slc52a2, Slc5a10, Slc5a5, Slc6a14, Smc1b, Smco2, Smim22, Smim31, Smlr1, Sod3, Sofu1, Sost, Sox17, Spaar, Spam1, Spata22, Spata32, Spata9, Spatc1, Spem2, Spink6, Spn, Sprr3, Srms, Srp9,
Sry, Ssbp3, St6galnac1, Stap1, Stard6, Steap4, Stpg2, Stpg3, Stpg4, Sult1e1, Sult2a2, Sumo2, Syce1, Syce3, Sycp1, Taf1, Tasl, Tat, Tbl1x, Tbpl2, Tbx10, Tbx20, Tcerg1, Tcf21, Tdrd5,
Tdrd9, Tekt1, Tekt4, Tent5d, Terb1, Tet3, Tex46, Tex47, Tex55, Tfdp1, Tfec, Tff2, Tgm4, Tgm5, Tgm7, Tinag, Tktl2, Tmem156, Tmem238, Tmem269, Tmem270, Tmem278, Tmem61, Tmem82, Tmigd3,
Tmprss11d, Tmprss11e, Tmprss11f, Tmprss3, Tmsb4x, Tnfrsf18, Tnfrsf4, Tnfsf8, Tnp1, Tpi1, Tppp2, Tpsb2, Trat1, Trav7-4, Trav7n-6, Trbc1, Treml2, Trim15, Trim31, Trim43c, Trim50, Trim52, Trpc7, Trpm6, Trpv6,
Try5, Tsga10ip, Tsga13, Tsix, Ttc22, Ttll10, Tubb1, Tubg2, Tulp1, Tulp2, Ube2n, Ube2u, Ubtfl1, Ugt1a9, Ugt2a2, Ugt2a3, Uox, Urad, Usf1, Usp9x, Usp9y, Utf1, Uty, Vav1, Vgll1,
Vhl, Vma22, Vnn1, Vrtn, Vsig4, Vsig8, Vstm5, Wdr38, Wfdc12, Wfdc8, Wnt1, Xaf1, Xcl1, Ythdc2, Ywhae, Ywhaz, Zan, Zar1, Zar1l, Zbp1, Zfhx3, Zfp42, Zfp62, Zfpl1, Zfx,
Zg16, Zscan10, Zscan5b

Study: GSE95343
